Organism: Rattus norvegicus
Source: Enrichr library DrugMatrix
Set type: genes differentially expressed in rat or human cells and tissues after a compound
Resource: https://ntp.niehs.nih.gov/drugmatrix/

Up-regulated or higher (269):
Acsl4 Acyp1 Adm Adprs Afg3l2 Akr1a1 Akr7a3 Alb Ammecr1l Anapc11 Ankrd13c Ap1ar Ap2m1 Apoc1 Arl8a Arl8b Atf3 Atg101 Atg12 Atp1b3 Atp6ap2 Atp6v0b Atp6v1c1 Azi2 Bag2
Bag3 Baz1a Brd2 Brk1 Btg2 Btg3 Bzw1 C13h1orf115 Cacul1 Calm2 Carhsp1 Casp4 Ccdc47 Ccdc86 Ccng1 Cd63 Cdipt Cdkn1a Cdr2 Cfl1 Chchd4 Chka Ciapin1 Cisd1 Cks2
Cnn3 Cnppd1 Copa Cops4 Cops9 Cox5a Cpeb4 Cr1l Crem Cstb Cxcl16 Degs1 Dennd5a Depp1 Desi2 Dgat2 Dhrs1 Dnajb9 Dnajc3 Dnttip2 Dot1l Dsp Eif2s1 Eif2s2 Emc3
Erlin1 Etf1 Fads3 Fam32a Fat1 Fem1b Fetub Fkbp1a Fnbp4 Fndc3b Fosl1 Frk Fth1 Gadd45a Gc Gclm Gem Get4 Golga4 Gpat4 Gpbp1 Grpel1 Gtpbp2 Gypc Hbs1l
Herpud1 Hipk2 HIST1H4B Hmox1 Hnrnpm Hspa5 Hspb8 Iars1 Ifrd1 Ints13 Ipo7 Isg20l1 Jagn1 Jpt2 Jtb Kansl2 Khdc4 Klc1 Klf4 Klf6 Kmt5a Kti12 Lamtor3 Lcn2 Ldha
Lmbrd1 LOC100912041 LOC685548 Lrrfip2 Maml3 Map2k1 Mapk6 Mat2b Mef2a Mgat4b Msl2 Ndel1 Ndrg1 Ndufa5 Nedd4l Nedd8 Nlgn2 Nrg1 Ntmt1 Nudt21 Nup153 Nupr1 Oser1 Osgin1 Pan3
Pawr Pdpk1 Pdrg1 Pelo Pfdn2 Pgam1 Pgs1 Phlda1 Phlda3 Pitpnb Plk2 Pnpla2 Polr1h Polr2g Ppm1a Ppp3r1 Prdx1 Prps1 Psat1 Psma5 Psmb7 Psmd11 Psmd5 Ptpn11 Pttg1ip
Pvr Qki Rab11fip5 Rab21 Rab5a Rab5if Rab6a Rack1 Rassf1 Rbbp6 Rbm8a Retreg1 RGD1561181 Rheb Rhog Rmnd5a Rnf10 Rnf139 Rnps1 Rpl6 Rpp14 Rps15 Rps17 Rps19 S100a10
Sar1b Sars1 Sdcbp Secisbp2l Sertad1 Shb Slc25a33 Slc2a2 Slc31a2 Slc35f5 Slc38a2 Slc3a2 Snrpb Spns1 Srxn1 Stat3 Stbd1 Stradb Dst Sumo3 Swi5 Tardbp Tatdn2 Tbca Tbpl1
Timcc Timm10 Timm23 Tln1 Tmbim6 Tmed2 Tmed9 Tmem11 Tmem128 Tmem39a Tmem43 Tnfrsf12a Tob2 Tollip Tpm4 Trir Tsc22d2 Tubb4b Txnip Ube2b Ube2f Ube2g2 Ube2j1 Ube2j2 Ube2v2
Ube2z Ubqln1 Urgcp Urm1 Usp33 Utp3 Vps29 Wbp2 Wnk1 Yae1 Yars1 Yipf5 Yrdc Zeb1 Zfp219 Zfp36 Zfp36l2 Zfp598 Zwint

Down-regulated or lower (331):
Abcb11, Abhd2, Acaa1b, Acaa2, Acadl, Acp2, Acta1, Acta2, Adh1c, Adi1, Adora3, Adss2, Adtrp, Agrn, Ak3, Alad, Alcam, Aldh3a2, Alg5, Anapc2, Anp32a, Anp32e, Apcs, Apoa1, Apoe,
Armc10, As3mt, Asgr1, Atp5f1a, Atp5f1c, Atp5mc1, Atp5mc2, Atp5pb, Atp5po, Azgp1, Babam1, Banf1, Bckdhb, Bex3, Bkgd, Bnip3l, Bola3, Bsg, Btbd2, C1qbp, C2, C9, Ca3, Calm3, Cavin3,
Cbr4, Ccl2, Cd14, Cd1d1, Cdc50a, Cdh1, Cdh17, Cdo1, Churc1, Cib1, Cidea, Cideb, Cldn3, Cmtr1, Cnp, Comt, Cope, Cp, Cpb2, Cryab, Cxcl1, Cxcl9, Cxxc5, Cyb5a, Cyp1a2,
Cyp26b1, Cyp2c22, Cyp2c6, Cyp2e1, Cyp3a18, Cyp3a23-3a1, Cyp51, Dars1, Dcakd, Dio3, Dis3l, Dnpep, Dus1l, Dynll2, Dynlt3, Ebpl, Echs1, Egln1, Eif3a, Eif4a1, Emc10, Epcam, Exosc4, F10, Fabp1,
Fads1, Fam162a, Fam91a1, Fez2, Fkbp11, G0s2, Gamt, Gbe1, Gclc, Gda, Gdi2, Gldc, Glmp, Glod4, Glod5, Glul, Gmppa, Gnb1, Gpx2, Gsta2, Gstm1, Gstp1, Gstt3, Gusb, Hadh,
Havcr1, Hcfc1r1, Hikeshi, Hmg20b, Hnrnpk, Hp, Hprt1, Hrg, HSD3B, Hspa8, Hspe1, Iftap, Irf7, Itih3, Itm2c, Itpa, Kcna2, Pnp, Lage3, Lamp1, Lamtor2, Lcat, Ldhal1, Lhpp, Lias,
Lman1, LOC100125365, LOC100910973, LOC120101643, Lsr, Lurap1l, Lyplal1, Manba, Mcee, Mgmt, Mgst1, Mif, Mrpl10, Mrpl16, Mrpl17, Mrpl18, Mrpl30, Mrpl32, Mrpl43, Mrpl9, Mrps12, Mrps16, Mrps23, Mrps33, Mrps35,
Mrps7, Msrb1, Mtarc2, Myadm, Naxd, Ndufa3, Ndufaf8, Ndufb10, Ndufs7, Nedd4, Nfe2l2, Ninj1, Nipsnap1, Nipsnap3a, Nme2, Nme3, Npepl1, Npm1, Nrep, Nsdhl, Ola1, Ostf1, Oxa1l, P4hb, Pabir1,
Pacc1, Pah, Pcbp1, Pccb, Pdlim1, Pecr, Perp, Pfdn5, Pgk1, Pgrmc1, Pigr, Plbd2, Plcg1, Plin3, Plpp2, Pmpca, Pmvk, Pon1, Pon2, Popdc2, Ppp2ca, Proc, Prpsap2, Psma4, Psmb10,
Psmb3, Psmb9, Psme1, Psme2, Psmg1, Ptgr1, Pyroxd2, Rab11a, Rarres2, Rbbp7, Rbis, Rbm3, Rbp1, Rhoc, Rnaset2, Rnf128, Rnls, Rpl10, Rpl23, Rps11, Rps6, Rpsa, Rtl8a, S100a16, Samm50,
Sec11a, Selenbp1, Selenof, Selenop, Selenow, Serpina10, Serpina3c, Serpina3m, Serpina3n, Serpinb9, Serping1, Sf3b2, Sft2d2, Sh3bgr, Slc22a1, Slc22a18, Slc4a4, Slc66a3, Smim14, Snrnp27, Snx5, Sptbn1, Sqor, Srd5a1, Ssr2,
Stt3b, Sub1, Sult1a1, Sult1e1, Tacr1, Tagln, Tagln2, Taldo1, Tceal8, Tcp1, Tes, Tgm2, Timm13, Tm4sf4, Tmed7, Tmem134, Tmem14c, Tmem176a, Tmem205, Tmem254, Tmem256, Tpt1, Trap1, Trappc1, Tsc22d1,
Tsen34, Tspan3, Ttc13, Ttc19, Ttn, Tubb5, Uap1l1, Ubl4a, Ubxn6, Ugdh, Ugp2, UGT1A6, Upb1, Uqcc2, Uqcrc2, Urah, Urod, Use1, Usp18, Usp5, Vdac3, Vegfa, Vps25, Vtn, Wbp1l,
Wdr1, Wdr11, Wdr18, Wfdc2, Yipf1, Zmat2

Gene list: L-Buthionine Sulfoximine-100000 uM in DMSO-Rat-Primary rat hepatocytes-0.67d
